Set: Indirubin
Species: Homo sapiens
Database: Enrichr library LINCS L1000 Chem Pert Consensus Sigs
Set type: genes differentially expressed after treatment with a drug or compound
Resource: https://maayanlab.cloud/sigcom-lincs/#/Download

Up-regulated or higher (244):
ACYP2, ADAM12, ADH5, ADI1, ADIRF, ADORA2B, AHCY, AK4, AK5, AKR1B1, AKR1B10, AKR1C1, AKR1C2, AKR1C3, ALDH1A3, ALDH3A1, ANPEP, ANXA1, AOC1, AP1S2, ASH2L, ASPH, ATF3, BAALC, BCAT1,
BPGM, C1QBP, CA2, CAMK2N1, CASP4, CBR3, CCL20, CCL22, CCR7, CD48, CD52, CD53, CEMIP, CFI, CGRRF1, CLCA2, CLIC2, CNIH3, COMMD10, COMT, COX5B, CPA3, CRABP2, CSTA, CTSC,
CXCL8, CYB5A, CYBRD1, CYP1A1, CYP1B1, CYP4B1, CYTL1, DAXX, DEFB1, DHRS3, DHRS9, DMAC2L, DOCK10, DOK5, EFEMP1, EGR2, EGR3, EIF4EBP1, EIF5, EMP1, EMX2, ENPP2, EPHX1, EREG, ERLIN2,
EVI2A, F3, FABP5, FAH, FAIM, FGF2, FOSL1, FSCN1, FTH1, FTSJ1, FXYD5, G6PD, GALNT6, GAP43, GATM, GCLM, GM2A, GOLT1B, GPM6B, GPR183, GPX1, GRAMD2B, GREM1, GSTP1, GYPC,
HBB, HBD, HDGFL3, HMOX1, HOPX, HSD11B1, HSD11B2, HSDL2, HSPA2, IER3, IFITM1, IL15, IL1A, IL1B, IL1R1, IL7R, ITGA4, JAM2, JPT1, KLF4, KLK6, KLK7, KLK8, KRT7, KYNU,
LAMP3, LHFPL6, LIPT1, LMO4, LPAR1, LPXN, LSM1, LY86, LY96, LYVE1, MAFF, MAL, MDFIC, MDK, MECOM, METRN, MME, MMP3, MPHOSPH6, MPO, MRPL15, MRPL39, MRS2, MYNN, NCK1,
NMB, NMI, NOTCH3, NQO1, NXT1, OLFML3, PAK1, PAK1IP1, PCNA, PDE1A, PEA15, PEX2, PGD, PHLDA1, PI3, PIR, PITX1, PLEKHF2, PLGRKT, PLIN3, PLPBP, PLPP3, PPIF, PRPF4, PSAT1,
PSMB8, PTGES, PTX3, RAB33A, RAB8B, RARRES1, RBP1, REEP5, REG3A, RGCC, RGS20, RNASE1, RNH1, RPL36, RPP40, RPS6KA2, RRS1, RSL24D1, S100A2, S100A7, S100A8, S100A9, SELENOT, SERHL2, SERPINB2,
SERPINE2, SKP1, SLC1A3, SLC5A6, SLC7A1, SLC7A11, SLPI, SMAGP, SMYD2, SNRPB2, SPARCL1, SPON1, SPRR3, SRGN, SRPRB, SRPX2, STXBP6, TFRC, THAP1, TIMM8B, TIMM9, TIPARP, TKT, TMEM100, TMEM230,
TMPRSS4, TMT1A, TNC, TNFAIP8, TP53I3, TPM4, TRIB2, TRIM16, TRIM22, TSPAN7, TUBB, TXN, TXNDC9, UCHL1, UPP1, VAT1, WNT5A, WT1, ZFP36L1

Down-regulated or lower (244):
GCH1, PCP4, ACTC1, MAP3K5, ENAH, CP, TNFSF10, APBB2, CDKN1B, TBL1X, COL9A2, CEACAM6, EXT1, COL3A1, ITGB1, SYNE1, CXCL13, APLP2, ADIPOR2, LUM, IKZF1, RUFY3, STX3, MLLT3, TSPAN13,
HSD17B11, TARP, CDK5RAP3, E2F2, MAGEA6, ODC1, C5, NAV2, MTUS1, PNN, MICAL2, USP13, MBP, LMO3, MAP7, AQP1, COBL, VNN1, RGS16, ARHGAP29, TNNI2, MICALL2, DNAJC12, MAGEA12, KIF5B,
MAF, WSB1, BGN, COL4A6, TARDBP, CD14, MGRN1, SLC29A1, USP47, IL6R, LY6E, AHSG, TTN, OGT, MYH11, BEX3, HSPA6, HSPA1A, PTTG1IP, DDAH1, OSBPL10, GNAS, MED13L, AZGP1, HSPB8,
IGFBP1, RBM34, SNX10, CEACAM5, BCHE, CPM, APOH, ACADVL, COL4A3, RGS5, FILIP1L, COL4A5, PNISR, CKB, BAZ2A, GZMA, INSR, FGB, FGA, FGG, NPY1R, ADD1, EFNA1, BMP2, TSPAN4,
ITPR3, MXRA7, IL32, LIMCH1, ZBTB20, PHIP, CAPRIN2, ALDH8A1, CANT1, RSRP1, NPIPA1, ZNF160, CBX1, CDK19, RTN2, KRT19, IGF2BP3, ULK1, PRKCZ, LPCAT1, PDZK1, ADGRG6, ASPN, TSPYL5, PDE4D,
SERPINA1, TMSB15A, MAPKAPK2, ADCY9, C4BPA, ESRP2, NOTCH2, PXDN, TRIM37, ARID4B, IGSF3, SERINC1, ADGRF5, PDLIM5, TUG1, CKM, KLRK1, PRPF3, PCMTD2, RNF128, ITM2A, CXCL9, KLK2, ANKRD11, GNA11,
MYH10, SMARCC2, NOTCH2NLA, ENPP1, JMJD6, RAD21, CYP2A6, LPP, PTP4A3, SMARCA1, EPCAM, ECHDC2, NPDC1, PROM1, NUMA1, RGS2, BAG3, TXNIP, KLK3, KRT18, CX3CR1, TNNC1, ABCG1, WDR19, MAST2,
NKX2-1, TOX3, EEF1A2, LUC7L3, SNX7, RBP4, ATAD2, SMPDL3A, POSTN, TRPM4, ZNF83, MB, QPCT, CCN1, FGL2, PDLIM3, ENTPD4, APOA2, SVIL, MAGEA3, SORBS2, MICAL1, APOB, IFI6, CCNL2,
NNMT, PILRB, MYO6, MAN2A1, GUCY1A1, INPPL1, RGL2, TLR2, DMTF1, NFATC3, SGK1, PGGHG, ACTA1, PLEKHM1, ERG, DEGS1, CADM1, NBPF10, MTCL1, DCLK1, CCN2, DLK1, NUAK1, GOLGA8A, ADCY1,
VAMP1, RET, FN1, ABAT, PACSIN2, PON3, DMPK, AGR2, COCH, PRR11, NKG7, MET, SERPING1, ASCL1, CACNA1D, CALCA, PBX3, TPD52, PDE4DIP
